amylocaine
Homo sapiens, DSigDB

Evidence: expression signature from Connectivity Map microarrays

Down in PC3 cells (4):
PHLDA1, IL1B, CYP1B1, NR3C2

Up in PC3 cells (7):
- IRS2 (insulin receptor substrate 2)
- JADE2 (jade family PHD finger 2)
- DUSP1 (dual specificity phosphatase 1)
- NNMT (nicotinamide N-methyltransferase)
- PER1 (period circadian regulator 1)
- NAV2 (neuron navigator 2)
- SCNN1A (sodium channel epithelial 1 subunit alpha)
